# MECP2 OE HUMAN GSE54258 CREEDSID GENE 824 UP

Organism: Homo sapiens
Source: ChEA3 benchmark signatures
Content: genes that go up after a single transcription factor is knocked out, knocked down or overexpressed (GEO study)

Genes (221):
ABCA17P ABCC8 ABCD2 ACSM2B ALKBH8 ALLC ANGPTL4 AQP6 AQP9 ASB9 ATOSB ATP6V1G2-DDX39B AVPR1A BHLHE41 BRINP2 BTBD16 C1QTNF4 C6 CA10 CALCA CCBE1 CCDC184 CCDC73 CCL2 CCL3
CCN1 CCN2 CCN3 CD177 CDH13 CES1 CHODL CLDN23 CLRN3 CPA4 CR2 CRB3 CRCT1 CRH CST1 CST2 CTAG1A CTXN2 CXCL8 CYP2C8 DAPL1 DCDC1 DEFA1B DGKB DHDH
DHH DOK5 DRAM1 EBI3 ELFN2 ELMOD1 ENDOD1 ENHO EPB41L3 EPS8 ERICH5 ESRP1 EVA1A EXOC3L1 FABP2 FAM135B FAM30A FAM43A FAM47E FAM78B FAP FAT4 FBXO6 FCER1A FCN3
FLG FOXH1 GCAT GMDS GPATCH4 GPR119 GPR85 GRM8 GSX1 GZMH HAAO HEPH HOTAIRM1 HOXB5 HOXC5 HPCAL4 HS3ST5 HSD17B7P2 IGFBP6 IGKV1-5 IL1B IL37 ITGA3 IVL KCNA4
KCNH4 KIF17 KIF25-AS1 KLF14 KLK6 KLK7 KRTAP8-1 KSR2 LASP1NB LIAS LINC01102 LMOD1 LRATD1 LRRN3 MAFA MAGEA10 MAGEC2 MAPDA MARCO MEFV MEGF11 MEIOB MIR124-2HG MT1B MT1G
MT1L MXRA5 MYBPC2 MYH15 MYO1H MYOD1 NAPB NAT2 NDN NEFM NKX2-8 NPPB NPY6RP NR0B1 OR2T8 OR52K2 OR5F1 OR6M1 OTOR OTUD7A PAGE2B PAGE5 PAPPA PAQR7 PAXBP1-AS1
PCDHAC1 PCDHB17P PCDHB6 PCED1B PCOLCE2 PCP2 PDGFC PFN4 PHYHIPL PLA2G5 PLAU PLD5 PLXNA2 POLL PPP1R3D PSD PTCH2 PYY RAB3B RAD18 RBM26-AS1 RBM43 REG3G RFPL2 RGS13
RGS7 RHCG RIPPLY2 RPH3A SAMD11 SAMD9L SBK2 SCUBE1 SERPINA2 SERPINE1 SH3BGR SH3GL3 SIX2 SLC16A4 SLC17A4 SLC18A3 SLC2A6 SLC7A4 SOHLH1 SPNS3 SRPX SRPX2 SSC4D SSTR2 TAPBPL
TBC1D3B TGM5 THBD TMEM171 TMEM200A TSLP TSPAN1 TSTD3P TTTY20 TYROBP UBD VEGFD WAS WDR17 WNT10B WNT5A XRCC3 ZACN ZNF418 ZNF487 ZNF599
